Organism: Homo sapiens
Source: Harmonizome dataset LINCS L1000 CMAP Signatures of Differentially Expressed Genes for Small Molecules
Set type: small molecule perturbation
Association: gene-small molecule associations by differential expression of gene following small molecule perturbation
Measurement: gene expression by L1000 assay

Increased expression (62):
- 1060P11.3
- ADAM10 (ADAM metallopeptidase domain 10)
- AKR1B10 (aldo-keto reductase family 1 member B10)
- AKR1C3 (aldo-keto reductase family 1 member C3)
- ASS1 (argininosuccinate synthase 1)
- BCL6 (BCL6 transcription repressor)
- BEX1 (brain expressed X-linked 1)
- BEX3 (brain expressed X-linked 3)
- BST2 (bone marrow stromal cell antigen 2)
- C1S (complement C1s)
- CA12 (carbonic anhydrase 12)
- CDKN1B (cyclin dependent kinase inhibitor 1B)
- CRIP1 (cysteine rich protein 1)
- CRYAB (crystallin alpha B)
- CTSV (cathepsin V)
- CXCL14 (C-X-C motif chemokine ligand 14)
- CXCR4 (C-X-C motif chemokine receptor 4)
- DAPK1 (death associated protein kinase 1)
- DUSP1 (dual specificity phosphatase 1)
- EGFL6 (EGF like domain multiple 6)
- EMX2 (empty spiracles homeobox 2)
- FGFR2 (fibroblast growth factor receptor 2)
- FGFR3 (fibroblast growth factor receptor 3)
- FOXN3 (forkhead box N3)
- GJA1 (gap junction protein alpha 1)
- GLUL (glutamate-ammonia ligase)
- HPGD (15-hydroxyprostaglandin dehydrogenase)
- HSPA2 (heat shock protein family A (Hsp70) member 2)
- HSPB8 (heat shock protein family B (small) member 8)
- IFI27 (interferon alpha inducible protein 27)
- IFI6 (interferon alpha inducible protein 6)
- KAZN (kazrin, periplakin interacting protein)
- KRT19 (keratin 19)
- LAMP5 (lysosome associated membrane protein 5)
- LOX (lysyl oxidase)
- MEIS1 (Meis homeobox 1)
- MEIS2 (Meis homeobox 2)
- MID1 (midline 1)
- MMP11 (matrix metallopeptidase 11)
- NEAT1 (nuclear paraspeckle assembly transcript 1)
- NEBL (nebulette)
- NHERF1 (NHERF family PDZ scaffold protein 1)
- P4HTM (prolyl 4-hydroxylase, transmembrane)
- PAPSS2 (3'-phosphoadenosine 5'-phosphosulfate synthase 2)
- PEG10 (paternally expressed 10)
- PLCB1 (phospholipase C beta 1)
- PNMA2 (PNMA family member 2)
- POSTN (periostin)
- PPP1R3C (protein phosphatase 1 regulatory subunit 3C)
- PSIP1 (PC4 and SRSF1 interacting protein 1)
- RBM47 (RNA binding motif protein 47)
- SLC4A4 (solute carrier family 4 member 4)
- SLC6A8 (solute carrier family 6 member 8)
- SPINK1 (serine peptidase inhibitor Kazal type 1)
- SULF1 (sulfatase 1)
- TLE1 (TLE family member 1, transcriptional corepressor)
- TMT1A (thiol methyltransferase 1A)
- TSC22D3 (TSC22 domain family member 3)
- UCHL1 (ubiquitin C-terminal hydrolase L1)
- USP9Y (ubiquitin specific peptidase 9 Y-linked)
- VAV3 (vav guanine nucleotide exchange factor 3)
- VCAN (versican)

Decreased expression (98):
- TOP1 (DNA topoisomerase I)
- TNFRSF12A (TNF receptor superfamily member 12A)
- SMAD3 (SMAD family member 3)
- PLAU (plasminogen activator, urokinase)
- SPRY4 (sprouty RTK signaling antagonist 4)
- RAI14 (retinoic acid induced 14)
- ARHGEF2 (Rho/Rac guanine nucleotide exchange factor 2)
- CDCP1 (CUB domain containing protein 1)
- HBEGF (heparin binding EGF like growth factor)
- EGR1 (early growth response 1)
- DIMT1 (DIM1 rRNA methyltransferase and ribosome maturation factor)
- AMIGO2 (adhesion molecule with Ig like domain 2)
- CCND1 (cyclin D1)
- FHL2 (four and a half LIM domains 2)
- HSD11B1 (hydroxysteroid 11-beta dehydrogenase 1)
- BCL2A1 (BCL2 related protein A1)
- DUSP4 (dual specificity phosphatase 4)
- DUSP6 (dual specificity phosphatase 6)
- SLC20A1 (solute carrier family 20 member 1)
- TNFAIP3 (TNF alpha induced protein 3)
- RGS10 (regulator of G protein signaling 10)
- CCL20 (C-C motif chemokine ligand 20)
- SCG5 (secretogranin V)
- SLC35F2 (solute carrier family 35 member F2)
- SPRY2 (sprouty RTK signaling antagonist 2)
- LAMB3 (laminin subunit beta 3)
- TRIB2 (tribbles pseudokinase 2)
- IER2 (immediate early response 2)
- NR4A3 (nuclear receptor subfamily 4 group A member 3)
- CHST15 (carbohydrate sulfotransferase 15)
- ALDH1A3 (aldehyde dehydrogenase 1 family member A3)
- SORL1 (sortilin related receptor 1)
- THBS1 (thrombospondin 1)
- TM4SF1 (transmembrane 4 L six family member 1)
- BIK (BCL2 interacting killer)
- BMP2 (bone morphogenetic protein 2)
- RRS1 (regulator of ribosome synthesis 1)
- ITGB6 (integrin subunit beta 6)
- STX1A (syntaxin 1A)
- NRIP1 (nuclear receptor interacting protein 1)
- ADRB2 (adrenoceptor beta 2)
- EPHA2 (EPH receptor A2)
- NOP16 (NOP16 nucleolar protein)
- HMGA2 (high mobility group AT-hook 2)
- ELK3 (ETS transcription factor ELK3)
- PHLDA1 (pleckstrin homology like domain family A member 1)
- EGR2 (early growth response 2)
- EREG (epiregulin)
- HMGA1 (high mobility group AT-hook 1)
- TGFA (transforming growth factor alpha)
- IL1B (interleukin 1 beta)
- TSC22D2 (TSC22 domain family member 2)
- GRK5 (G protein-coupled receptor kinase 5)
- ST6GAL1 (ST6 beta-galactoside alpha-2,6-sialyltransferase 1)
- FOSL1 (FOS like 1, AP-1 transcription factor subunit)
- EFHD2 (EF-hand domain family member D2)
- LAMC2 (laminin subunit gamma 2)
- G0S2 (G0/G1 switch 2)
- ADORA2B (adenosine A2b receptor)
- LIF (LIF interleukin 6 family cytokine)
- NELL2 (neural EGFL like 2)
- CXCL2 (C-X-C motif chemokine ligand 2)
- CXCL8 (C-X-C motif chemokine ligand 8)
- TSPAN5 (tetraspanin 5)
- EMP1 (epithelial membrane protein 1)
- LDLR (low density lipoprotein receptor)
- MGLL (monoglyceride lipase)
- HBB (hemoglobin subunit beta)
- SH2B3 (SH2B adaptor protein 3)
- TGFBR2 (transforming growth factor beta receptor 2)
- PLEK2 (pleckstrin 2)
- PLAT (plasminogen activator, tissue type)
- ETS2 (ETS proto-oncogene 2, transcription factor)
- EGR3 (early growth response 3)
- CXCL1 (C-X-C motif chemokine ligand 1)
- CLDN4 (claudin 4)
- KRT81 (keratin 81)
- KLF10 (KLF transcription factor 10)
- ACOX2 (acyl-CoA oxidase 2)
- SOX9 (SRY-box transcription factor 9)
- PHLDA2 (pleckstrin homology like domain family A member 2)
- SLC43A3 (solute carrier family 43 member 3)
- GPRC5A (G protein-coupled receptor class C group 5 member A)
- DUSP5 (dual specificity phosphatase 5)
- IER3 (immediate early response 3)
- F3 (coagulation factor III, tissue factor)
- NR4A2 (nuclear receptor subfamily 4 group A member 2)
- COL14A1 (collagen type XIV alpha 1 chain)
- PLAUR (plasminogen activator, urokinase receptor)
- MAFF (MAF bZIP transcription factor F)
- TNC (tenascin C)
- GLIPR1 (GLI pathogenesis related 1)
- HES1 (hes family bHLH transcription factor 1)
- BHLHE40 (basic helix-loop-helix family member e40)
- KCTD5 (potassium channel tetramerization domain containing 5)
- ITGA6 (integrin subunit alpha 6)
- SRSF7 (serine and arginine rich splicing factor 7)
- MYC (MYC proto-oncogene, bHLH transcription factor)

Set: BRD-K50168500_canertinib_MCF10A_3_h_1.11_um
